Organism: Homo sapiens
Source: Enrichr library LINCS L1000 Chem Pert Consensus Sigs
Set type: genes differentially expressed after treatment with a drug or compound
Resource: https://maayanlab.cloud/sigcom-lincs/#/Download

Up-regulated or higher (246):
AASS ACP5 ACSL3 ACTN1 ADGRG2 AGR2 AKAP8 ALDH1A2 ANKRD10 ANXA1 AP1S2 ARG2 ARHGEF3 ASNS ATMIN BCHE BMP7 BRD4 BTBD3 C1R C1RL C1S CALB1 CANT1 CASP7
CAVIN1 CCDC6 CD40 CD9 CDH3 CDS2 CFB CFH CHAC1 CHL1 CHN1 CHST11 CIRBP CISD1 CKAP4 CLC CLEC11A CNDP2 COL18A1 COL1A2 COL3A1 COL6A2 CP CRNKL1 CRYM
CXCL14 CXCL5 DENND1B DLD DNAJC10 DNM1L DSTN EGLN3 EHF EIF2AK3 ENC1 ERBB3 ERP29 ESF1 FAM120A FAM3C FBXL14 FBXO11 FKBP1B FOXG1 FRAT2 FZD10 G0S2 GABARAPL1 GALNT3
GALNT6 GALNT7 GATM GBP1 GCH1 GNAQ GNPTAB GOLT1B GPM6B GPNMB GPR88 GREM1 GSTP1 GUCY1A1 GULP1 HBB HEBP2 HLA-DMA HNMT HOXB2 HOXB6 HOXB7 HP HSD17B11 ID1
IDH1 IDO1 IFITM1 IGFBP2 IGHMBP2 INSIG1 IQGAP2 IRF1 ITGB1BP1 JAG1 KDM3A KIF14 KLF5 KLK2 KRAS LAMA4 LEPR LIPG LMO4 LTF LUM LY6D LY96 MAGEA12 MAGEA3
MAGEA6 MECOM MED21 MEST MFHAS1 MID1IP1 MKKS MLPH MMD MMP1 MMP12 MMP7 MOAP1 MPPED2 MSMB MSN MSRB1 MUC16 MXRA5 MYLK NDC80 NDN NDRG1 NEFH NELL2
NES NFE2 NFIL3 NFKBIA NLGN4X NLRP2 NMI NRBP1 OSBPL8 PACSIN3 PAEP PAK1 PALLD PCNA PCSK1 PDZD2 PDZK1IP1 PFDN4 PGC PJA1 PLBD1 PLCB1 PLEKHA5 PLK2 PLPP1
PLPP2 PLPP3 PODXL PPP1R12A PRKAR2B QPCT RAD23B RARRES1 RARRES2 RBM34 RBM38 RELB RERGL RESF1 RNF167 RNF19B RNF6 RPL36AL RRBP1 S100P SCGB2A1 SCNN1A SCYL2 SEC24D SERPING1
SLC38A2 SLC44A4 SLC4A4 SLPI SMC1A SNRPB2 SORBS2 SOX17 SPINK1 SST ST6GALNAC2 STEAP1 SUCLG2 SYNE2 TACSTD2 TAGLN2 TAPBPL TCF4 TCIM TGM2 TIMM9 TLN1 TMEM106B TMEM131 TMEM176A
TMEM176B TMEM230 TMOD1 TMX4 TNFAIP2 TNFSF10 TPBG TRIM22 TSPAN1 TSPAN12 TUBA1A UBQLN2 VAT1 VLDLR WASHC4 WFDC2 WIF1 XK YBX3 ZBTB1 ZFP36L1

Down-regulated or lower (237):
PTPRD, PCLAF, CEPT1, USP3, ATP8B1, ADIRF, SLC1A3, COMP, CALHM2, EPB41L4B, GLUD1, CRABP1, MFAP2, IFI44L, APLP2, GPSM2, P3H2, HPS5, IFIT1, AK1, CLU, IRX5, DOK5, PALMD, TSPAN4,
NUTF2, MT1HL1, NEBL, CLEC3B, ZFPM2, S100A9, DIP2A, MX1, IRS1, PHLDA2, AXL, SERPINB1, SERPINA6, COL11A1, USP13, RGS17, YIF1A, PEG10, DNASE1L1, NDUFAF3, YWHAE, DKK1, RPL39L, PHC3, PTX3,
KYNU, DNAJA3, DNASE1L3, MGP, DUSP5, MT1G, NOTCH2NLA, MSANTD2, NPR3, APOA1, MAB21L2, CAMK2N1, SLC16A6, RTN1, EDEM1, DAB2, CH25H, SELL, CUTC, TSPAN3, MYBPC1, DHRS2, CEACAM6, SOWAHC, TNFRSF12A,
EREG, SERPINE1, TM4SF1, GPER1, EHD2, DDAH1, CCR7, EMP2, CAPN2, SATB2, EPHB2, ZNF160, SERPINA3, GPR183, FGFBP1, SHC1, LRRC37A3, CRYAB, PAPSS2, DTX4, DHDDS, AKR1C3, SLC27A2, KIAA0513, UGDH,
COBLL1, TIMP3, FST, CD83, IL7R, TIAM1, FTH1, CELSR2, GMDS, NXN, CASP2, SPP1, CRNN, NAP1L4, ATP6V1A, ZNF586, GJA1, HSD17B2, IFRD2, NAV2, VDAC1, DLK1, COG7, NTRK2, PSD3,
HELLS, PPP1R3C, CHD1L, EEF1A2, S100A14, APOD, TUBB2A, IFI6, COX5A, MYO1B, MDFIC, GATA6, COPG1, EIF5A, ADAT1, AREG, CHEK1, RUVBL2, CRABP2, HSPA8, ENPP1, MDN1, TRH, PHLDA1, BAMBI,
S100A8, GSTA4, BANF1, RAPGEF5, PAX6, TPD52L2, SYNE1, OXA1L, WSB1, NT5E, PLXNA1, SLC12A2, ABHD6, MAOB, CDKN2C, NPIPB3, IGLL1, BEX1, FGFR3, ST18, INPP4B, NPY1R, CCP110, ELN, ZNF721,
KAZN, GMPR, P2RX5, TSPAN7, MT1H, CTNND1, AHR, NETO2, MT1E, IL17RB, COL2A1, MAMLD1, PDE4DIP, CST6, FADS3, GSTM3, NUSAP1, ABCC3, SLC20A1, THBD, PPARG, HERC1, MT2A, CYCS, LGALS3,
PTDSS1, STT3A, ASPH, TIMM22, TGFBR3, UCHL1, ADCY1, ABLIM1, RGS1, DLG5, RHOBTB3, ACOX2, HTRA1, CCNB2, GTF2H3, PPL, FBN2, ATP6V1D, AKR1C1, PEG3, CCL20, CD37, ZBTB20, HYAL1, DST,
REL, AKR1B10, SQSTM1, ARL6IP1, ME2, PLAC8, PFN2, LDOC1, LRP8, THBS1, GPX2, AKR1C2

Gene list: O-Nitrotoluene
